# Mouse liver 6 months vs 14 months GSE15129 aging:321

Organism: Mus musculus
Source: Enrichr library Aging Perturbations from GEO
Set type: genes differentially expressed between older and younger samples
Resource: http://www.ncbi.nlm.nih.gov/geo/

Up-regulated or higher (324):
1200015M12Rik, 1200016E24RIK, 2700079J08Rik, 3930401B19Rik, 4633401B06Rik, 6030451C04Rik, A130040M12Rik, Abcb6, Abcc2, Acaa1b, Acadvl, Acat1, Acbd5, Acox1, Actb, Agt, Ahcy, Ahsg, Akr7a5, Alad, Alas1, Aldh9a1, Ambp, Amy1, Apoa1,
Apoa2, Apoa4, Apoa5, Apoe, Apof, Por, Arrdc3, Asgr1, Asl, Atp1a1, Atp5f1d, Azgp1, BC094435, Bhmt, Bhmt2, Bkgd, C1ra, C2, C3, C4b, C8a, C9, Ca3, Ca5a, Cald1,
Calr, Cat, Ccs, Cebpa, Cebpb, Ces1d, Cfi, Chchd10, Col18a1, Comt, Cox6a1, Cp, Cpn2, Cpt1a, Creg1, Csad, Ctsz, Cyb5r3, Cyp1a2, Cyp2d10, Cyp3a41b, Cyp4a10, Cyp7a1, Cyp8b1, Dcxr,
Ddi2, Decr2, Dgat2, Dhcr7, Dhdh, Dio1, Dmgdh, Dnase2a, E430024C06RIK, Ebp, Ece1, Eci1, Edf1, Eef1b2, Eef2, Eif1, Eif3f, Eif5a, Elovl2, Elovl5, Eno1b, Erdr1x, Evi5, F2, F5,
Fabp1, Fads1, Fads2, Fads6, Fah, Fam25a, Fam47e, Fau, Fdft1, Fgl1, Fmo5, Ftcd, Ftl1, Ftl2-ps, G0s2, G6pc1, Gamt, Gapdh, Gatd3a, Gc, Gcgr, Glul, Gm10268, Gm10269, Gm13363,
Gm16409, GM19420, GM20253, Gm3150, GM3601, Gm5526, Gm5805, Gm6402, Gpld1, Gpt2, Gpx4, Gstp1, H2-T23, Hba-a1, Hbb-b1, Hectd1, Hexa, Hexb, Hgfac, Higd1c, Hmgcs1, Hmgcs2, Hmgn1, Hnrnpa2b1, Hnrnpu,
Hp, Hpn, Hpx, Hsp90ab1, Hsp90b1, Hspa8, Idh1, Idi1, Igf1, Igfbp2, Igfbp4, Igkv6-23, Igkv8-30, Inhca, Iqgap2, Itih3, Itih4, Kdelr1, Klkb1, Lcat, Lcn2, Lpin2, Lrg1, Malat1, Mat1a,
Mbl2, Mcfd2, Mdh2, Mgll, Mia3, Mknk2, Mlxipl, Mpnd, Psap, Mug1, Mug3-ps, Nckap1, Ndrg2, Ndufa2, Ndufa6, Ndufa7, Neat1, Nlrp6, Noct, Nr0b2, Oaf, Oaz1, Orm1, Osgin1, Otc,
P4hb, Pabpc1, Pah, Pank1, Paqr9, Park7, Pbld1, Pck1, Pcyt2, Pebp1, Pglyrp2, Phb2, Phlda1, Pink1, Plg, Plpp3, Pltp, Pnpo, Rbp4, Ppara, Ppib, Ppm1k, Ppp1r3b, Proc, Prodh,
Ptges3, Ptprf, Pzp2, Raph1, Rbp1, Rdh11, Rdh7, Reep6, Rnase4, Rnaset2b, Rnf149, Rnf170, Rpl10, Rpl13a, Rpl14, Rpl17-ps9, Rpl18, Rpl19, Rpl24, Rpl27a, Rpl28, Rpl34, Rpl35, Rpl35a, Rpl36,
Rpl36a, Rpl37a, Rpl38, Rpl39, Rpl7a, Rplp1, Rplp2, Rps10, Rps11, Rps15, Rps16-ps2, Rps18, Rps18-ps6, Rps21, Rps24, Rps26, Rps27l, Rps29, Rps8, Sardh, Sds, Sec14l2, Sec14l4, Selenbp1, Selenop,
Sema4g, Serpina10, Serpina11, Serpina1c, Serpina3k, Serpinf2, Sfxn1, Slc16a2, Slc25a13, Slc25a39, Slc25a47, Slc27a2, Slc38a3, Sod1, Sord, Sqle, Srrm2, Stard10, Stat3, Sult2a2, Tfr2, Tle5, Tm7sf2, Tmbim6, Tmem176a,
Tmem205, Tmprss6, Tmt1a, Tmt1b, Tomm6, Tpi1, Tpt1, Trf, Trp53inp2, Tspan31, Ttc36, Ttr, Ubc, Ugdh, Ugt2b36, Uqcrc1, Vcp, Vtn, Wfdc21, Xist, Ywhae, Zbtb16, Zbtb20, Zfp36l1

Down-regulated or lower (275):
Ppa1, Msrb1, Rps14, LOC100048552, Gnpnat1, Cycs, Ces2a, Cyp2j5, Pcbd1, Upb1, Hamp2, Gstk1, Sec61g, Mup3, Atp5f1a, Sqor, Rpl26, Gjb1, Adtrp, Rps5, F13b, C6, Hacl1, Acadm, Aadac,
Ugt3a2, Urah, Hibadh, Atp5me, Msmo1, Cps1, Aldob, Fxyd1, Serpinf1, Pomp, Hspe1, AW112010, LOC630855, Atp5f1b, Rpl31-ps12, Sdhd, Uqcrfs1, Sar1b, Sult1a1, Afm, Sult2a8, Hpgd, Laptm4a, Mt2, Cyc1,
Ccl9, Gsta3, Aldh6a1, Hsd17b2, Ifitm2, Apom, Cyp2c70, Serpind1, Angptl3, Cfhr1, Nudt7, Crp, Nme2, Chchd2, Mup10, Slc2a2, Cox7a2, Ndufc2, Txn1, Pgrmc1, Acat2, Rps2, Sdhb, Cd5l, BC031181,
Cers2, Gm4076, Coxfa4, Hao1, Leap2, B2m, Apcs, LOC100503721, Prdx1, Vdac2, Serpina6, Scd1, Serpina1b, Bbox1, Gm10221, Cnbp, LOC100048884, Cyp2c50, Serpinc1, Gm8225, Etfa, Cela1, Eef1a1, Arg1, Cyp2f2,
Fbp1, Zmpste24, Cept1, Galt, Hsd11b1, Pnp, Atp5mk, Cd1d1, Cyp2b9, Glo1, Hgd, Lgals9, Cyp2b13, Cth, Atp5mc2, Gabarap, Gsta4, Gstt1, Cox5a, Psmb7, Rps7, Timm23, Tmx1, Slc22a27, Igtp,
Bckdhb, Cyp2c39, Ndfip1, Cox6c, Adh4, Pcna, Uox, Hao2, Slc17a3, Dnajb9, BC052688, LOC100044627, Phyh, Lactb2, Insig1, Ppia, Echs1, Hsd17b11, H2bc22, Mtarc1, Ethe1, Sult1d1, Hsd3b7, Rpl9, Uroc1,
Slc22a26, Sumo2, Akr1d1, Nrn1, Ndufa13, Ddt, Cyp2c29, Atp5mc3, Slc40a1, Psenen, Acsl1, Gstt2, Ces1c, Cyp4v3, Cyp2e1, Atp5mj, Pgk1, Adipor2, Maob, Pdia3, Rpl3, Rpl8, Rpl22l1, Pigr, RAB1,
Tuba4a, Psmd8, Sgk1, Aqp9, Cyb5a, Hpd, Mrpl12, Akr1c14, Got1, Pdhb, Gstm1, Manf, Cox7c, Cox6b1, Abca8a, Crot, Rnf125, Akr1c6, Serpina3m, AI195470, Inmt, Sult3a1, Actg1, Enpep, Pm20d1,
Glud1, Thrsp, Adh1, Serp1, Spcs2, Cyp3a13, Pex7, Qdpr, Serpina1a, Oaz1-ps, Cyp4f14, Acly, Rpl36al, Ero1a, Agxt, Gm13430, Slc10a1, Rpl4, Ghitm, Cyp3a11, Clu, Acat3, Mlf2, Arl5a, Ugt2b1,
Me1, Apoc3, Ugt2b5, Cnih1, Slco1a4, Aldh1a1, Atp5pb, Tgm2, Cfh, Rpl31-ps17, Lamp2, Pygl, Akr1c12, Ctsc, Sdha, Uqcrb, Nipsnap1, Cdo1, Cyp2c23, Ugt2b35, Cyp2a12, Mt1, Mpc1, Gm12481, Gstz1,
Cyp2c68, Gnmt, Lect2, Lipc, Alb, Errfi1, Tat, Plin2, Vkorc1, Ctsb, Hspd1, Rab18, Mmadhc, Cox4i1, Ehhadh, Rgn, Rpl23, Hadh, Gpx1, Cyp2c54, Mup7, Akr1a1, Acsl5, Ugp2, Ass1

Study: GSE15129
